Gene set: SIX5
Species: Homo sapiens
Database: Harmonizome dataset CM4AI KOLF21J CRISPRi Gene Perturbation Atlas
Description: SIX homeobox 5. The protein encoded by this gene is a homeodomain-containing transcription factor that appears to function in the regulation of organogenesis. This gene is located downstream of the dystrophia myotonica-protein kinase gene. Mutations in this gene are a cause of branchiootorenal syndrome type 2. [provided by RefSeq, Jul 2009] (NCBI Entrez Gene Database, 147912)
Set type: gene perturbation
Association: gene-gene perturbation associations by differential expression of gene A following perturbation of gene B
Measurement: gene expression by RNA-seq

Increased expression (201):
CMTM5, TLR7, THBD, MYOC, C1orf146, LRRC10B, SLC28A3, MLANA, PRDM12, SIM2, OR2AT4, LRRC36, FPR1, ALOX15B, DNMT3L, KLF5, TNFSF13, CKM, VTCN1, RBM20, ALDH1A1, SPINT4, FAM151A, CCER2, ALX4,
ADRA2A, DUSP9, ZPBP, AMDHD1, TAS2R46, CYLC1, FAM9B, FBXL8, DDX53, SIGLEC7, KLRK1, ARHGAP36, HES3, SCGB3A1, HEATR9, CRH, SPACA5, LDHC, KCNE4, MAGED4, CX3CR1, GCKR, GNRHR, OTUD6A, OR52E8,
MYCT1, ASB5, SHCBP1L, GYS2, CD160, CPXCR1, CSAG1, F5, ZNF705A, IMPG2, IMPG1, TREX2, SRGN, DNAAF1, CXCL13, CLDN16, RTL5, RNF227, NFILZ, DEFB131A, CIMAP1D, LINC02268, TAS1R1, ATP2B3, SLC5A7,
CARD18, SLC6A1, NR1H4, INHBB, FAM90A26, TMPRSS11A, TPBGL, SPDYE6, WNT11, CBLN2, CYP3A4, GZMM, MIP, SLAMF7, TMEM179, LOC124905976, HELT, ACOX2, PCDHGB1, ASTL, FSHR, MORC1, PMP2, SLCO2B1, OR8H1,
CIDEC, HSF4, ZMYND15, FGR, PRSS51, AMN, LRRC43, EDN1, C18orf63, PRR23A, C2CD4B, PPP1R14D, P2RX2, CPA3, FBXO47, GLT1D1, DCLK3, CTAGE4, CRYBB2, BTNL3, EGR4, KLK7, GP5, MAPK11, TEX26,
TSPAN19, TMEM45B, LMAN1L, SPNS3, BANF2, IL37, C17orf78, RIPK3, CEACAM21, DBH, NRSN1, SERPINB7, SMCO1, SERPINB3, MSMP, SLC38A3, TBC1D21, PRH2, NUTM2A, HHIPL2, PNLIP, TMEM31, DEFB134, HIGD2B, AQP1,
CLCA2, OR5B2, RNF224, GDPD4, NPIPA5, P4HTM, FRMD8, ZNF778, IKBKB, FAM161B, ATP6V1C1, C14orf39, CKS2, TFB2M, ITPR2, TGFBR1, RFESD, GDF15, MTERF1, PIKFYVE, CHCHD7, RPS6, CPS1, NIT2, LRRC58,
CD80, NETO1, GPX8, CIMAP2, CCN5, CFAP299, BCORL1, HLA-DPB1, ZNF160, GOLM2, PKM, LYSMD1, KLK5, MBLAC1, KIAA0825, GPRASP3, DRD4, FGF16, ARHGAP31, ANO5, PASK, NBEAL2, TMEM14C, SLC25A36, CDC42,
ZSCAN26

Decreased expression (94):
- DCLK2 (doublecortin like kinase 2)
- KCNRG (potassium channel regulator)
- TRPV4 (transient receptor potential cation channel subfamily V member 4)
- MMAA (metabolism of cobalamin associated A)
- ADGRE3 (adhesion G protein-coupled receptor E3)
- ZBTB8B (zinc finger and BTB domain containing 8B)
- EIF4E1B (eukaryotic translation initiation factor 4E family member 1B)
- SH2D6 (SH2 domain containing 6)
- SYTL4 (synaptotagmin like 4)
- SLC9C2 (solute carrier family 9 member C2 (putative))
- DLL1 (delta like canonical Notch ligand 1)
- MKX (mohawk homeobox)
- TRAM1L1 (translocation associated membrane protein 1 like 1)
- F7 (coagulation factor VII)
- RSPH1 (radial spoke head component 1)
- DNAJC22 (DnaJ heat shock protein family (Hsp40) member C22)
- GPRC5A (G protein-coupled receptor class C group 5 member A)
- PPARGC1B (PPARG coactivator 1 beta)
- AKAP14 (A-kinase anchoring protein 14)
- GBX2 (gastrulation brain homeobox 2)
- SPMIP8 (sperm microtubule inner protein 8)
- VEGFD (vascular endothelial growth factor D)
- YPEL4 (yippee like 4)
- CDH22 (cadherin 22)
- MRPS17 (mitochondrial ribosomal protein S17)
- CTSO (cathepsin O)
- TMPRSS15 (transmembrane serine protease 15)
- UTS2B (urotensin 2B)
- CCDC17 (coiled-coil domain containing 17)
- SYT15B (synaptotagmin 15B)
- TSLP (thymic stromal lymphopoietin)
- PRRT1 (proline rich transmembrane protein 1)
- SMNDC1 (survival motor neuron domain containing 1)
- DGCR2 (DiGeorge syndrome critical region gene 2)
- CCL28 (C-C motif chemokine ligand 28)
- PPP6R3 (protein phosphatase 6 regulatory subunit 3)
- PSMA3 (proteasome 20S subunit alpha 3)
- H2BC10 (H2B clustered histone 10)
- WIPF1 (WAS/WASL interacting protein family member 1)
- TRIM62 (tripartite motif containing 62)
- SMYD5 (SMYD family member 5)
- SH2D4A (SH2 domain containing 4A)
- LHFPL4 (LHFPL tetraspan subfamily member 4)
- CCN2 (cellular communication network factor 2)
- TLN2 (talin 2)
- ALPK1 (alpha kinase 1)
- PCDH19 (protocadherin 19)
- RB1 (RB transcriptional corepressor 1)
- TRAK1 (trafficking kinesin protein 1)
- RNF167 (ring finger protein 167)
- ZNF19 (zinc finger protein 19)
- MAPKAP1 (MAPK associated protein 1)
- SULT1A1 (sulfotransferase family 1A member 1)
- CDK8 (cyclin dependent kinase 8)
- FAT2 (FAT atypical cadherin 2)
- DNAJC25 (DnaJ heat shock protein family (Hsp40) member C25)
- RHOBTB3 (Rho related BTB domain containing 3)
- CDK9 (cyclin dependent kinase 9)
- CTNND1 (catenin delta 1)
- VAMP5 (vesicle associated membrane protein 5)
- GASK1A (golgi associated kinase 1A)
- HNRNPC (heterogeneous nuclear ribonucleoprotein C)
- DYDC1 (DPY30 domain containing 1)
- RBX1 (ring-box 1)
- USP39 (ubiquitin specific peptidase 39)
- HLA-A (major histocompatibility complex, class I, A)
- DMAC1 (distal membrane arm assembly component 1)
- ATP1A3 (ATPase Na+/K+ transporting subunit alpha 3)
- AOC2 (amine oxidase copper containing 2)
- MAP1LC3B2 (microtubule associated protein 1 light chain 3 beta 2)
- DNMBP (dynamin binding protein)
- CHCHD6 (coiled-coil-helix-coiled-coil-helix domain containing 6)
- TAX1BP3 (Tax1 binding protein 3)
- OPN3 (opsin 3)
- ZNF624 (zinc finger protein 624)
- ACOT2 (acyl-CoA thioesterase 2)
- RPL14 (ribosomal protein L14)
- LRPPRC (leucine rich pentatricopeptide repeat containing)
- MFGE8 (milk fat globule EGF and factor V/VIII domain containing)
- TBC1D19 (TBC1 domain family member 19)
- QRICH2 (glutamine rich 2)
- PNCK (pregnancy up-regulated nonubiquitous CaM kinase)
- TMEM171 (transmembrane protein 171)
- ZNG1F (Zn regulated GTPase metalloprotein activator 1F)
- RORB (RAR related orphan receptor B)
- CCDC196 (coiled-coil domain containing 196)
- ZNF555 (zinc finger protein 555)
- PILRA (paired immunoglobin like type 2 receptor alpha)
- METTL13 (methyltransferase 13, eEF1A N-terminus and K55)
- A2ML1 (alpha-2-macroglobulin like 1)
- RIC1 (RIC1 partner of RAB6A GEF complex)
- EIF3H (eukaryotic translation initiation factor 3 subunit H)
- OTOG (otogelin)
- FOXO6 (forkhead box O6)
